Set: LJP009 A549 24H-serdemetan-3.33
Species: Homo sapiens
Database: Enrichr library LINCS L1000 Chem Pert
Set type: genes differentially expressed after treatment with a drug or compound
Resource: https://clue.io/

Up-regulated or higher (8):
- TNFRSF21 (TNF receptor superfamily member 21)
- SESN1 (sestrin 1)
- KRT13 (keratin 13)
- DDB2 (damage specific DNA binding protein 2)
- FDXR (ferredoxin reductase)
- GATA2 (GATA binding protein 2)
- CDKN1A (cyclin dependent kinase inhibitor 1A)
- TNFRSF10B (TNF receptor superfamily member 10b)

Down-regulated or lower (5):
- IL1R1 (interleukin 1 receptor type 1)
- MMP9 (matrix metallopeptidase 9)
- CHI3L1 (chitinase 3 like 1)
- ENO1 (enolase 1)
- LTF (lactotransferrin)
